# tolbutamide-4362

Organism: Homo sapiens
Source: Harmonizome dataset CMAP Signatures of Differentially Expressed Genes for Small Molecules
Set type: small molecule perturbation
Association: gene-small molecule associations by differential expression of gene following small molecule perturbation
Measurement: gene expression by microarray

Increased expression (98):
- QTGAL (queuosine-tRNA galactosyltransferase)
- HAS1 (hyaluronan synthase 1)
- UTS2 (urotensin 2)
- MORN1 (MORN repeat containing 1)
- CFP (complement factor properdin)
- RORB (RAR related orphan receptor B)
- F13A1 (coagulation factor XIII A chain)
- PPARD (peroxisome proliferator activated receptor delta)
- DNAI2 (dynein axonemal intermediate chain 2)
- MTA2 (metastasis associated 1 family member 2)
- ITPR3 (inositol 1,4,5-trisphosphate receptor type 3)
- LRRC75B (leucine rich repeat containing 75B)
- HNRNPH1 (heterogeneous nuclear ribonucleoprotein H1)
- ZNF415 (zinc finger protein 415)
- KCNN1 (potassium calcium-activated channel subfamily N member 1)
- ADRB3 (adrenoceptor beta 3)
- KIF25-AS1 (KIF25 antisense RNA 1)
- IGFBP5 (insulin like growth factor binding protein 5)
- RAP2B (RAP2B, member of RAS oncogene family)
- TPM3 (tropomyosin 3)
- SEZ6L (seizure related 6 homolog like)
- PTCRA (pre T cell antigen receptor alpha)
- FUT7 (fucosyltransferase 7)
- CYP24A1 (cytochrome P450 family 24 subfamily A member 1)
- RUNX1 (RUNX family transcription factor 1)
- H4C3 (H4 clustered histone 3)
- SLC6A6 (solute carrier family 6 member 6)
- LYZL6 (lysozyme like 6)
- CLDN17 (claudin 17)
- MXD4 (MAX dimerization protein 4)
- OR1E1 (olfactory receptor family 1 subfamily E member 1)
- ICOSLG (inducible T cell costimulator ligand)
- SNX13 (sorting nexin 13)
- BST2 (bone marrow stromal cell antigen 2)
- SLC39A2 (solute carrier family 39 member 2)
- NR4A2 (nuclear receptor subfamily 4 group A member 2)
- XPNPEP2 (X-prolyl aminopeptidase 2)
- TNFRSF11B (TNF receptor superfamily member 11b)
- SAPCD1 (suppressor APC domain containing 1)
- MR1 (major histocompatibility complex, class I-related)
- CRKL (CRK like proto-oncogene, adaptor protein)
- OGG1 (8-oxoguanine DNA glycosylase)
- SPATA1 (spermatogenesis associated 1)
- AUTS2 (activator of transcription and developmental regulator AUTS2)
- MUC3B (mucin 3B, cell surface associated)
- SLC19A3 (solute carrier family 19 member 3)
- ABCG4 (ATP binding cassette subfamily G member 4)
- LILRB2 (leukocyte immunoglobulin like receptor B2)
- IBTK (inhibitor of Bruton tyrosine kinase)
- TRIM15 (tripartite motif containing 15)
- HTR4 (5-hydroxytryptamine receptor 4)
- NR6A1 (nuclear receptor subfamily 6 group A member 1)
- NMUR1 (neuromedin U receptor 1)
- SPOCK2 (SPARC (osteonectin), cwcv and kazal like domains proteoglycan 2)
- CTNS (cystinosin, lysosomal cystine transporter)
- KCNQ2 (potassium voltage-gated channel subfamily Q member 2)
- EIF5A (eukaryotic translation initiation factor 5A)
- AJAP1 (adherens junctions associated protein 1)
- CLCA1 (chloride channel accessory 1)
- FYN (FYN proto-oncogene, Src family tyrosine kinase)
- TAGLN3 (transgelin 3)
- MEG3 (maternally expressed 3)
- XYLB (xylulokinase)
- APOC1 (apolipoprotein C1)
- OR3A3 (olfactory receptor family 3 subfamily A member 3)
- VCAN (versican)
- H1-5 (H1.5 linker histone, cluster member)
- SHMT1 (serine hydroxymethyltransferase 1)
- RGCC (regulator of cell cycle)
- PRB3 (proline rich protein BstNI subfamily 3)
- FBXL7 (F-box and leucine rich repeat protein 7)
- TBL1XR1 (TBL1X/Y related 1)
- CACNB1 (calcium voltage-gated channel auxiliary subunit beta 1)
- PCDHGA8 (protocadherin gamma subfamily A, 8)
- PRSS50 (serine protease 50)
- NHERF2 (NHERF family PDZ scaffold protein 2)
- RASIP1 (Ras interacting protein 1)
- SRD5A2 (steroid 5 alpha-reductase 2)
- CDK19 (cyclin dependent kinase 19)
- MYBPC3 (myosin binding protein C3)
- XIST (X inactive specific transcript)
- HAO2 (hydroxyacid oxidase 2)
- THRAP3 (thyroid hormone receptor associated protein 3)
- SHOX2 (SHOX homeobox 2)
- SARM1 (sterile alpha and TIR motif containing 1)
- KCNAB1 (potassium voltage-gated channel subfamily A regulatory beta subunit 1)
- CFAP70 (cilia and flagella associated protein 70)
- NOD2 (nucleotide binding oligomerization domain containing 2)
- PPP3R1 (protein phosphatase 3 regulatory subunit B, alpha)
- TNFRSF25 (TNF receptor superfamily member 25)
- FRMD1 (FERM domain containing 1)
- MAS1 (MAS1 proto-oncogene, G protein-coupled receptor)
- EDNRA (endothelin receptor type A)
- USP22 (ubiquitin specific peptidase 22)
- RAD52 (RAD52 DNA repair protein)
- BIRC3 (baculoviral IAP repeat containing 3)
- UBR4 (ubiquitin protein ligase E3 component n-recognin 4)
- NFATC1 (nuclear factor of activated T cells 1)

Decreased expression (95):
SPINK5 NOD1 MAGEF1 B3GALT4 CLGN G6PD ZNF532 LZTS3 DYSF PPP1R9A KRT83 R3HCC1L DEXI RAB5C CRBN PADI3 INPP1 FADS2 PICK1 GNAT2 FUZ ZSWIM1 CLDN1 PLD3 QTRT1
RRAGB MRM1 ODAD2 RNF125 SKI DAPK3 TMEM242 RAC3 NT5E FOXI1 ATG16L1 PDLIM2 LPXN SPIN1 RNF146 TPK1 HTR1E DNASE1L2 SLC39A1 PEX26 PLA2G4C HS3ST3A1 PPT2 FKBP10 PMCH
ZNF10 ZNF750 GADD45G GTF2H4 RNF126P1 WWC2 CTDP1 MAP3K8 NPM3 DEF6 TMEM209 IL22 SERPINF1 LTBP2 RFXAP SAYSD1 DAGLA UBXN6 ALPK1 HEY2 GNG7 TRAF4 DLST PCDHB8 HCN4
NKAIN1 PLEKHA2 ANKRD2 AMT H2AC15 SLC9A2 EFNA3 MTCP1 MAP6D1 S100A7 KIF13B BHLHE41 FBXW4P1 RNF208 RPL10L AP5Z1 CHML ASAP1-IT1 AKT2 PCDH17
